Set: LY2365109
Species: Homo sapiens
Database: Enrichr library Proteomics Drug Atlas 2023
Set type: proteins whose abundance changes after treatment with a compound
Resource: https://www.nature.com/articles/s41587-022-01539-0

Up-regulated or higher (146):
- RRM2 (ribonucleotide reductase regulatory subunit M2)
- ACTBL2 (actin beta like 2)
- SP100 (SP100 nuclear body protein)
- OIP5 (Opa interacting protein 5)
- SHROOM1 (shroom family member 1)
- ARHGAP11A (Rho GTPase activating protein 11A)
- FOXRED2 (FAD dependent oxidoreductase domain containing 2)
- HMMR (hyaluronan mediated motility receptor)
- PSMG3 (proteasome assembly chaperone 3)
- DRC4 (dynein regulatory complex subunit 4)
- FAM133A (family with sequence similarity 133 member A)
- POC1B (POC1 centriolar protein B)
- PPT1 (palmitoyl-protein thioesterase 1)
- RPGR (retinitis pigmentosa GTPase regulator)
- MAZ (MYC associated zinc finger protein)
- CDC6 (cell division cycle 6)
- RCCD1 (RCC1 domain containing 1)
- HACD2 (3-hydroxyacyl-CoA dehydratase 2)
- CCNB2 (cyclin B2)
- H3C1 (H3 clustered histone 1)
- GINS2 (GINS complex subunit 2)
- CDC25B (cell division cycle 25B)
- FAAP24 (FA core complex associated protein 24)
- RNF141 (ring finger protein 141)
- UCK1 (uridine-cytidine kinase 1)
- E2F2 (E2F transcription factor 2)
- PRELID3B (PRELI domain containing 3B)
- HOMEZ (homeobox and leucine zipper encoding)
- CCDC88A (coiled-coil and HOOK domain protein 88A)
- TAF9B (TATA-box binding protein associated factor 9b)
- CIP2A (cellular inhibitor of PP2A)
- ZBTB25 (zinc finger and BTB domain containing 25)
- F3 (coagulation factor III, tissue factor)
- CACNB3 (calcium voltage-gated channel auxiliary subunit beta 3)
- KNSTRN (kinetochore localized astrin (SPAG5) binding protein)
- TRIB1 (tribbles pseudokinase 1)
- HDAC5 (histone deacetylase 5)
- TIPE1 (TNF alpha induced protein 8 like 1)
- TIMM9 (translocase of inner mitochondrial membrane 9)
- ZNF2 (zinc finger protein 2)
- RPS8 (ribosomal protein S8)
- COA5 (cytochrome c oxidase assembly factor 5)
- G2E3 (G2/M-phase specific E3 ubiquitin protein ligase)
- CDC25C (cell division cycle 25C)
- AXIN1 (axin 1)
- BUB1 (BUB1 mitotic checkpoint serine/threonine kinase)
- IVNS1ABP (influenza virus NS1A binding protein)
- TMEM200A (transmembrane protein 200A)
- ALKBH7 (alkB homolog 7, RNA demethylase)
- CEP57 (centrosomal protein 57)
- PAQR7 (progestin and adipoQ receptor family member 7)
- CDK6 (cyclin dependent kinase 6)
- KAZN (kazrin, periplakin interacting protein)
- CBX2 (chromobox 2)
- AMOT (angiomotin)
- MKLN1 (muskelin 1)
- LDB1 (LIM domain binding 1)
- MAD2L1 (mitotic arrest deficient 2 like 1)
- PITX2 (paired like homeodomain 2)
- DNPEP (aspartyl aminopeptidase)
- NDC80 (NDC80 kinetochore complex component)
- ASTE1 (asteroid structure-specific endonuclease 1)
- TMEM222 (transmembrane protein 222)
- SH2B3 (SH2B adaptor protein 3)
- HOXA10 (homeobox A10)
- RBM3 (RNA binding motif protein 3)
- KIAA1586 (KIAA1586)
- ZNF362 (zinc finger protein 362)
- SOCS2 (suppressor of cytokine signaling 2)
- SPC25 (SPC25 component of NDC80 kinetochore complex)
- FAM135A (family with sequence similarity 135 member A)
- TTK (TTK protein kinase)
- ANTKMT (adenine nucleotide translocase lysine methyltransferase)
- FBXO46 (F-box protein 46)
- HNRNPA1 (heterogeneous nuclear ribonucleoprotein A1)
- IL13RA1 (interleukin 13 receptor subunit alpha 1)
- CENPQ (centromere protein Q)
- DYNLT1 (dynein light chain Tctex-type 1)
- MGME1 (mitochondrial genome maintenance exonuclease 1)
- ZNF593 (zinc finger protein 593)
- ATF6B (activating transcription factor 6 beta)
- PRXL2C (peroxiredoxin like 2C)
- DYNC2LI1 (dynein cytoplasmic 2 light intermediate chain 1)
- PAIP2 (poly(A) binding protein interacting protein 2)
- MLPH (melanophilin)
- ATXN7L3B (ataxin 7 like 3B)
- BRCA1 (BRCA1 DNA repair associated)
- SCARA3 (scavenger receptor class A member 3)
- ENO1 (enolase 1)
- ZNF611 (zinc finger protein 611)
- ENKD1 (enkurin domain containing 1)
- RUNX2 (RUNX family transcription factor 2)
- ANKRD40 (ankyrin repeat domain 40)
- PHF19 (PHD finger protein 19)
- WNT10B (Wnt family member 10B)
- NOVA1 (NOVA alternative splicing regulator 1)
- ZNF92 (zinc finger protein 92)
- CCDC77 (coiled-coil domain containing 77)
- CCDC170 (coiled-coil domain containing 170)
- PIP5K1C (phosphatidylinositol-4-phosphate 5-kinase type 1 gamma)
- ASPM (assembly factor for spindle microtubules)
- PEX7 (peroxisomal biogenesis factor 7)
- CLASP2 (cytoplasmic linker associated protein 2)
- NFIX (nuclear factor I X)
- PDSS1 (decaprenyl diphosphate synthase subunit 1)
- PBK (PDZ binding kinase)
- ZNF518A (zinc finger protein 518A)
- KPNA2 (karyopherin subunit alpha 2)
- ZUP1 (zinc finger containing ubiquitin peptidase 1)
- PHF20 (PHD finger protein 20)
- MT2A (metallothionein 2A)
- ZBED1 (zinc finger BED-type containing 1)
- CDKN3 (cyclin dependent kinase inhibitor 3)
- FBXO31 (F-box protein 31)
- TOP2A (DNA topoisomerase II alpha)
- DLGAP5 (DLG associated protein 5)
- SYDE1 (synapse defective Rho GTPase activating protein 1)
- MARCHF7 (membrane associated ring-CH-type finger 7)
- HAUS1 (HAUS augmin like complex subunit 1)
- ZNF771 (zinc finger protein 771)
- SPC24 (SPC24 component of NDC80 kinetochore complex)
- ALDH3B1 (aldehyde dehydrogenase 3 family member B1)
- PSMG4 (proteasome assembly chaperone 4)
- CCDC28A (coiled-coil domain containing 28A)
- ZNF436 (zinc finger protein 436)
- PLK4 (polo like kinase 4)
- STIL (STIL centriolar assembly protein)
- UCK2 (uridine-cytidine kinase 2)
- YAF2 (YY1 associated factor 2)
- TYMS (thymidylate synthetase)
- GEN1 (GEN1 structure-specific endonuclease)
- TLE1 (TLE family member 1, transcriptional corepressor)
- ODC1 (ornithine decarboxylase 1)
- UHRF1 (ubiquitin like with PHD and ring finger domains 1)
- ASNSD1 (asparagine synthetase domain containing 1)
- SPAG5 (sperm associated antigen 5)
- CDC34 (cell division cycle 34, ubiquitin conjugating enzyme)
- RGN (regucalcin)
- CKS2 (CDC28 protein kinase regulatory subunit 2)
- THAP1 (THAP domain containing 1)
- LYST (lysosomal trafficking regulator)
- EEF2KMT (eukaryotic elongation factor 2 lysine methyltransferase)
- GSE1 (Gse1 coiled-coil protein)
- RWDD1 (RWD domain containing 1)
- CHEK2 (checkpoint kinase 2)
- RPL26 (ribosomal protein L26)

Down-regulated or lower (143):
- DSTYK (dual serine/threonine and tyrosine protein kinase)
- CCND3 (cyclin D3)
- INHBA (inhibin subunit beta A)
- PEX19 (peroxisomal biogenesis factor 19)
- PTPRD (protein tyrosine phosphatase receptor type D)
- CYBRD1 (cytochrome b reductase 1)
- CTNNAL1 (catenin alpha like 1)
- PPIE (peptidylprolyl isomerase E)
- ZDHHC6 (zDHHC palmitoyltransferase 6)
- MCFD2 (multiple coagulation factor deficiency 2, ER cargo receptor complex subunit)
- LAMA3 (laminin subunit alpha 3)
- ATXN3 (ataxin 3)
- TM7SF2 (transmembrane 7 superfamily member 2)
- TNFRSF10B (TNF receptor superfamily member 10b)
- PKHD1L1 (PKHD1 like 1)
- ATP5IF1 (ATP synthase inhibitory factor subunit 1)
- VPS37C (VPS37C subunit of ESCRT-I)
- ADCK1 (aarF domain containing kinase 1)
- VTN (vitronectin)
- LRIG2 (leucine rich repeats and immunoglobulin like domains 2)
- KLF3 (KLF transcription factor 3)
- HAL (histidine ammonia-lyase)
- PSEN2 (presenilin 2)
- GALNT5 (polypeptide N-acetylgalactosaminyltransferase 5)
- CDKN1A (cyclin dependent kinase inhibitor 1A)
- LPIN1 (lipin 1)
- TMEM59 (transmembrane protein 59)
- CD63 (CD63 molecule)
- HBA1 (hemoglobin subunit alpha 1)
- HMGCR (3-hydroxy-3-methylglutaryl-CoA reductase)
- PHYKPL (5-phosphohydroxy-L-lysine phospho-lyase)
- GJC1 (gap junction protein gamma 1)
- FGFBP1 (fibroblast growth factor binding protein 1)
- PRMT2 (protein arginine methyltransferase 2)
- HRH1 (histamine receptor H1)
- ABHD2 (abhydrolase domain containing 2, acylglycerol lipase)
- PRX (periaxin)
- PFKFB4 (6-phosphofructo-2-kinase/fructose-2,6-biphosphatase 4)
- LTO1 (LTO1 maturation factor of ABCE1)
- EXD2 (exonuclease 3'-5' domain containing 2)
- CELSR2 (cadherin EGF LAG seven-pass G-type receptor 2)
- PCLO (piccolo presynaptic cytomatrix protein)
- TACSTD2 (tumor associated calcium signal transducer 2)
- UBL3 (ubiquitin like 3)
- TRIM15 (tripartite motif containing 15)
- CORO2B (coronin 2B)
- GJB3 (gap junction protein beta 3)
- F5 (coagulation factor V)
- IGFBP3 (insulin like growth factor binding protein 3)
- DOCK4 (dedicator of cytokinesis 4)
- F13A1 (coagulation factor XIII A chain)
- ABCC5 (ATP binding cassette subfamily C member 5)
- TNNI3 (troponin I3, cardiac type)
- TSSC4 (tumor suppressing subtransferable candidate 4)
- KMT2B (lysine methyltransferase 2B)
- SLC25A44 (solute carrier family 25 member 44)
- GGT7 (gamma-glutamyltransferase 7)
- KDELR2 (KDEL endoplasmic reticulum protein retention receptor 2)
- HSPG2 (heparan sulfate proteoglycan 2)
- NRXN3 (neurexin 3)
- FOSB (FosB proto-oncogene, AP-1 transcription factor subunit)
- TMEM219 (transmembrane protein 219)
- SERPINB8 (serpin family B member 8)
- CCN2 (cellular communication network factor 2)
- SIDT2 (SID1 transmembrane family member 2)
- TIMM8A (translocase of inner mitochondrial membrane 8A)
- NCOA4 (nuclear receptor coactivator 4)
- ZNF408 (zinc finger protein 408)
- CNNM1 (cyclin and CBS domain divalent metal cation transport mediator 1)
- KDELR1 (KDEL endoplasmic reticulum protein retention receptor 1)
- APOE (apolipoprotein E)
- CLASP1 (cytoplasmic linker associated protein 1)
- FHIT (fragile histidine triad diadenosine triphosphatase)
- DMWD (DM1 locus, WD repeat containing)
- TDRD9 (tudor domain containing 9)
- SLC38A12 (solute carrier family 38 member 12)
- CLN3 (CLN3 lysosomal/endosomal transmembrane protein, battenin)
- IRF6 (interferon regulatory factor 6)
- ANGPTL4 (angiopoietin like 4)
- ENY2 (ENY2 transcription and export complex 2 subunit)
- BLOC1S5 (biogenesis of lysosomal organelles complex 1 subunit 5)
- NPHP3 (nephrocystin 3)
- TSPAN3 (tetraspanin 3)
- ZNF490 (zinc finger protein 490)
- TIMP3 (TIMP metallopeptidase inhibitor 3)
- DUSP4 (dual specificity phosphatase 4)
- MYBPC1 (myosin binding protein C1)
- ZBTB4 (zinc finger and BTB domain containing 4)
- CD58 (CD58 molecule)
- LAPTM4A (lysosomal protein transmembrane 4 alpha)
- LMBRD1 (LMBR1 domain containing 1)
- FAM185A (family with sequence similarity 185 member A)
- TMOD2 (tropomodulin 2)
- PLK2 (polo like kinase 2)
- GREB1 (growth regulating estrogen receptor binding 1)
- RCAN1 (regulator of calcineurin 1)
- PLCB4 (phospholipase C beta 4)
- L1CAM (L1 cell adhesion molecule)
- RNF19B (ring finger protein 19B)
- NDFIP2 (Nedd4 family interacting protein 2)
- FN1 (fibronectin 1)
- POFUT4 (protein O-fucosyltransferase 4)
- ABHD3 (abhydrolase domain containing 3, phospholipase)
- LMOD1 (leiomodin 1)
- FBXW7 (F-box and WD repeat domain containing 7)
- SBSN (suprabasin)
- APLP1 (amyloid beta precursor like protein 1)
- ZBTB45 (zinc finger and BTB domain containing 45)
- HEMK2 (HemK methyltransferase 2, ETF1 glutamine and histone H4 lysine)
- ENTPD6 (ectonucleoside triphosphate diphosphohydrolase 6)
- DNAH14 (dynein axonemal heavy chain 14)
- TNFRSF10D (TNF receptor superfamily member 10d)
- STK17A (serine/threonine kinase 17a)
- LAMB3 (laminin subunit beta 3)
- CLIC3 (CLIC family member 3)
- ZNF106 (zinc finger protein 106)
- GLMP (glycosylated lysosomal membrane protein)
- SERPINE1 (serpin family E member 1)
- VWA5B2 (von Willebrand factor A domain containing 5B2)
- OPA3 (outer mitochondrial membrane lipid metabolism regulator OPA3)
- MCM9 (minichromosome maintenance 9 homologous recombination repair factor)
- BOLA1 (bolA family member 1)
- MYO15A (myosin XVA)
- HMOX1 (heme oxygenase 1)
- SAYSD1 (SAYSVFN motif domain containing 1)
- B3GNT3 (UDP-GlcNAc:betaGal beta-1,3-N-acetylglucosaminyltransferase 3)
- FAS (Fas cell surface death receptor)
- RUNDC1 (RUN domain containing 1)
- GDF15 (growth differentiation factor 15)
- CCDC158 (coiled-coil domain containing 158)
- CTDNEP1 (CTD nuclear envelope phosphatase 1)
- TTC9 (tetratricopeptide repeat domain 9)
- SNX25 (sorting nexin 25)
- SLC25A52 (solute carrier family 25 member 52)
- TMOD1 (tropomodulin 1)
- JUN (Jun proto-oncogene, AP-1 transcription factor subunit)
- CLDN3 (claudin 3)
- SQLE (squalene epoxidase)
- PLA2G6 (phospholipase A2 group VI)
- PIP (prolactin induced protein)
- FTH1 (ferritin heavy chain 1)
- JAK2 (Janus kinase 2)
- SYNE4 (spectrin repeat containing nuclear envelope family member 4)
